# BRD-U29336476_-666_A375_6.0_h_10.0_um

Organism: Homo sapiens
Source: Harmonizome dataset LINCS L1000 CMAP Signatures of Differentially Expressed Genes for Small Molecules
Set type: small molecule perturbation
Association: gene-small molecule associations by differential expression of gene following small molecule perturbation
Measurement: gene expression by L1000 assay

Increased expression (71):
- 1060P11.3
- A2M (alpha-2-macroglobulin)
- ANKRD10 (ankyrin repeat domain 10)
- AQP3 (aquaporin 3 (Gill blood group))
- ATP2A2 (ATPase sarcoplasmic/endoplasmic reticulum Ca2+ transporting 2)
- BRD2 (bromodomain containing 2)
- BSG (basigin (Ok blood group))
- C1QA (complement C1q A chain)
- CCL5 (C-C motif chemokine ligand 5)
- CD14 (CD14 molecule)
- CD55 (CD55 molecule (Cromer blood group))
- CD99 (CD99 molecule (Xg blood group))
- CDKN1A (cyclin dependent kinase inhibitor 1A)
- CHI3L1 (chitinase 3 like 1)
- CLEC7A (C-type lectin domain containing 7A)
- COL3A1 (collagen type III alpha 1 chain)
- CREG1 (cellular repressor of E1A stimulated genes 1)
- CTH (cystathionine gamma-lyase)
- CXCL10 (C-X-C motif chemokine ligand 10)
- DMD (dystrophin)
- DSP (desmoplakin)
- EGR2 (early growth response 2)
- EIF1AY (eukaryotic translation initiation factor 1A Y-linked)
- FLNA (filamin A)
- GADD45B (growth arrest and DNA damage inducible beta)
- GAS1 (growth arrest specific 1)
- GJA1 (gap junction protein alpha 1)
- GSDMB (gasdermin B)
- H1-2 (H1.2 linker histone, cluster member)
- H2AC6 (H2A clustered histone 6)
- H2BC12 (H2B clustered histone 12)
- H2BC12L (H2B clustered histone 12 like)
- H2BC5 (H2B clustered histone 5)
- H2BC6 (H2B clustered histone 6)
- H2BC7 (H2B clustered histone 7)
- H3C10 (H3 clustered histone 10)
- HOPX (HOP homeobox)
- IER5 (immediate early response 5)
- IFRD1 (interferon related developmental regulator 1)
- IGHM (immunoglobulin heavy constant mu)
- MARCKSL1 (MARCKS like 1)
- MMP12 (matrix metallopeptidase 12)
- MUC5B (mucin 5B, oligomeric mucus/gel-forming)
- NEB (nebulin)
- NFATC3 (nuclear factor of activated T cells 3)
- NOTCH1 (notch receptor 1)
- NR4A2 (nuclear receptor subfamily 4 group A member 2)
- NR4A3 (nuclear receptor subfamily 4 group A member 3)
- NUSAP1 (nucleolar and spindle associated protein 1)
- PAPSS2 (3'-phosphoadenosine 5'-phosphosulfate synthase 2)
- PEG10 (paternally expressed 10)
- PHLDA2 (pleckstrin homology like domain family A member 2)
- PLA2G2A (phospholipase A2 group IIA)
- PLS3 (plastin 3)
- PTTG1 (PTTG1 regulator of sister chromatid separation, securin)
- RGS2 (regulator of G protein signaling 2)
- SCARB2 (scavenger receptor class B member 2)
- SEPTIN6 (septin 6)
- SERPINF1 (serpin family F member 1)
- SIK1 (salt inducible kinase 1)
- SLC25A4 (solute carrier family 25 member 4)
- STAB1 (stabilin 1)
- TDO2 (tryptophan 2,3-dioxygenase)
- TMEM158 (transmembrane protein 158)
- TNFSF4 (TNF superfamily member 4)
- TNNT1 (troponin T1, slow skeletal type)
- TTC3 (tetratricopeptide repeat domain 3)
- TTN (titin)
- TXNIP (thioredoxin interacting protein)
- VNN1 (vanin 1)
- VSIG4 (V-set and immunoglobulin domain containing 4)

Decreased expression (57):
- DKK3 (dickkopf Wnt signaling pathway inhibitor 3)
- PPARG (peroxisome proliferator activated receptor gamma)
- ADH5 (alcohol dehydrogenase 5 (class III), chi polypeptide)
- DCLK1 (doublecortin like kinase 1)
- PRSS23 (serine protease 23)
- EIF5A (eukaryotic translation initiation factor 5A)
- VCAN (versican)
- CDH6 (cadherin 6)
- PLAC8 (placenta associated 8)
- HMGA2 (high mobility group AT-hook 2)
- CFD (complement factor D)
- SRC (SRC proto-oncogene, non-receptor tyrosine kinase)
- ARHGAP29 (Rho GTPase activating protein 29)
- HOXB7 (homeobox B7)
- ANXA1 (annexin A1)
- CAV2 (caveolin 2)
- EMG1 (EMG1 N1-specific pseudouridine methyltransferase)
- JADE2 (jade family PHD finger 2)
- IGF1R (insulin like growth factor 1 receptor)
- NR2F6 (nuclear receptor subfamily 2 group F member 6)
- LPAR1 (lysophosphatidic acid receptor 1)
- BEX1 (brain expressed X-linked 1)
- BHLHE41 (basic helix-loop-helix family member e41)
- OGDHL (oxoglutarate dehydrogenase L)
- MSLN (mesothelin)
- CCND1 (cyclin D1)
- IRS1 (insulin receptor substrate 1)
- DACH1 (dachshund family transcription factor 1)
- SPRY2 (sprouty RTK signaling antagonist 2)
- SPOCK1 (SPARC (osteonectin), cwcv and kazal like domains proteoglycan 1)
- PKP4 (plakophilin 4)
- PLA1A (phospholipase A1 member A)
- AKR1B1 (aldo-keto reductase family 1 member B)
- LY6E (lymphocyte antigen 6 family member E)
- MOK (MOK protein kinase)
- SLC19A1 (solute carrier family 19 member 1)
- TFAP2B (transcription factor AP-2 beta)
- NME4 (NME/NM23 nucleoside diphosphate kinase 4)
- ADIRF (adipogenesis regulatory factor)
- AKR1C3 (aldo-keto reductase family 1 member C3)
- ALDH3A1 (aldehyde dehydrogenase 3 family member A1)
- KCNS3 (potassium voltage-gated channel modifier subfamily S member 3)
- SLC39A4 (solute carrier family 39 member 4)
- CTBP2 (C-terminal binding protein 2)
- EREG (epiregulin)
- POLE2 (DNA polymerase epsilon 2, accessory subunit)
- MRPL12 (mitochondrial ribosomal protein L12)
- GNG11 (G protein subunit gamma 11)
- HOMER3 (homer scaffold protein 3)
- RGS5 (regulator of G protein signaling 5)
- TSPYL5 (TSPY like 5)
- ADCY1 (adenylate cyclase 1)
- TFPI2 (tissue factor pathway inhibitor 2)
- AXL (AXL receptor tyrosine kinase)
- FXYD2 (FXYD domain containing ion transport regulator 2)
- DKK1 (dickkopf Wnt signaling pathway inhibitor 1)
- ICAM2 (intercellular adhesion molecule 2)
